Set: CRCGN014_HEPG2_24H:K21
Species: Homo sapiens
Database: Harmonizome dataset Carcinogenome Chemical Perturbation Carcinogenicity Signatures
Description: o,o-dimethyl s-[2-(methylamino)-2-oxoethyl] dithiophosphate 20.62 um perturbation at 24 h in HEPG2 (Carcinogenome)
Set type: small molecule perturbation
Association: gene-small molecule perturbation associations by differential expression of gene following small molecule perturbation
Measurement: gene expression by L1000 assay

Increased expression (12):
MLLT11, PPARG, HERC6, NR3C1, P4HTM, CXCL2, LPAR2, BPHL, PLS1, UBQLN2, CIAO3, NUDT9

Decreased expression (12):
HERPUD1 ZNF586 TM9SF3 ST6GALNAC2 RPS4Y1 PKIG CDC20 LAP3 RPS5 FBXL12 GNAS VDAC1
